Gene list: BRD-K08656311
Species: Homo sapiens
Database: Harmonizome dataset LINCS L1000 CMAP Chemical Perturbation Consensus Signatures
Set type: small molecule perturbation
Association: gene-small molecule associations by differential expression of gene following small molecule perturbation
Measurement: gene expression by L1000 assay

Increased expression (4):
- CBR3 (carbonyl reductase 3)
- HES1 (hes family bHLH transcription factor 1)
- HOXD13 (homeobox D13)
- CDA (cytidine deaminase)

Decreased expression (6):
DCUN1D4, NUP85, PCYT2, AXIN1, RPL37A, RBKS
